Gene set: Pyridoxine (hydrochloride)_C-33 A
Species: Homo sapiens
Database: Harmonizome dataset Tahoe Therapeutics Tahoe 100M Perturbation Atlas
Description: Pyridoxine (hydrochloride) perturbation in C-33 A cell line (Tahoe Therapeutics)
Set type: drug perturbation
Association: gene-drug perturbation associations by differential expression of gene following drug perturbation
Measurement: gene expression by RNA-seq

Increased expression (100):
- STAT1 (signal transducer and activator of transcription 1)
- COL5A2 (collagen type V alpha 2 chain)
- RIGI (RNA sensor RIG-I)
- CADM2 (cell adhesion molecule 2)
- MKI67 (marker of proliferation Ki-67)
- ERBB4 (erb-b2 receptor tyrosine kinase 4)
- IMMP2L (inner mitochondrial membrane peptidase subunit 2)
- EEF2 (eukaryotic translation elongation factor 2)
- TENM3 (teneurin transmembrane protein 3)
- ZNF608 (zinc finger protein 608)
- PDE4D (phosphodiesterase 4D)
- HSP90AA1 (heat shock protein 90 alpha family class A member 1)
- CENPF (centromere protein F)
- SLIT2 (slit guidance ligand 2)
- VCL (vinculin)
- SRRM2 (serine/arginine repetitive matrix 2)
- HNRNPA2B1 (heterogeneous nuclear ribonucleoprotein A2/B1)
- TOP2A (DNA topoisomerase II alpha)
- ZC3HAV1 (zinc finger CCCH-type containing, antiviral 1)
- SHROOM3 (shroom family member 3)
- MLIP (muscular LMNA interacting protein)
- EIF2AK2 (eukaryotic translation initiation factor 2 alpha kinase 2)
- TRIP12 (thyroid hormone receptor interactor 12)
- CDH18 (cadherin 18)
- HUWE1 (HECT, UBA and WWE domain containing E3 ubiquitin protein ligase 1)
- ENO1 (enolase 1)
- SMC1A (structural maintenance of chromosomes 1A)
- HSPA8 (heat shock protein family A (Hsp70) member 8)
- FBXL7 (F-box and leucine rich repeat protein 7)
- HNRNPU (heterogeneous nuclear ribonucleoprotein U)
- RBBP6 (RB binding protein 6, ubiquitin ligase)
- SET (SET nuclear proto-oncogene)
- SETX (senataxin)
- HSP90AB1 (heat shock protein 90 alpha family class B member 1)
- SPTBN1 (spectrin beta, non-erythrocytic 1)
- SYNE2 (spectrin repeat containing nuclear envelope protein 2)
- TXNRD1 (thioredoxin reductase 1)
- SOX5 (SRY-box transcription factor 5)
- STAT3 (signal transducer and activator of transcription 3)
- ANKS1B (ankyrin repeat and sterile alpha motif domain containing 1B)
- EXOC4 (exocyst complex component 4)
- ILF3 (interleukin enhancer binding factor 3)
- FLNA (filamin A)
- SFPQ (splicing factor proline and glutamine rich)
- NALF1 (NALCN channel auxiliary factor 1)
- HDAC8 (histone deacetylase 8)
- OAS3 (2'-5'-oligoadenylate synthetase 3)
- DNAJC5 (DnaJ heat shock protein family (Hsp40) member C5)
- VMP1 (vacuole membrane protein 1)
- TTC28 (tetratricopeptide repeat domain 28)
- CAPRIN1 (cell cycle associated protein 1)
- DNAH14 (dynein axonemal heavy chain 14)
- WWOX (WW domain containing oxidoreductase)
- PMP22 (peripheral myelin protein 22)
- MAP1B (microtubule associated protein 1B)
- RAD51B (RAD51 paralog B)
- RABGAP1L (RAB GTPase activating protein 1 like)
- RNF213 (ring finger protein 213)
- BPTF (bromodomain PHD finger transcription factor)
- ATG10 (autophagy related 10)
- TNRC18 (trinucleotide repeat containing 18)
- IFIT1 (interferon induced protein with tetratricopeptide repeats 1)
- BNC2 (basonuclin zinc finger protein 2)
- TOP2B (DNA topoisomerase II beta)
- LRRTM4 (leucine rich repeat transmembrane neuronal 4)
- MACF1 (microtubule actin crosslinking factor 1)
- ZBTB20 (zinc finger and BTB domain containing 20)
- UBR4 (ubiquitin protein ligase E3 component n-recognin 4)
- NR5A2 (nuclear receptor subfamily 5 group A member 2)
- HNRNPA1 (heterogeneous nuclear ribonucleoprotein A1)
- GIGYF2 (GRB10 interacting GYF protein 2)
- ADGRG6 (adhesion G protein-coupled receptor G6)
- CCSER1 (coiled-coil serine rich protein 1)
- NRDC (nardilysin convertase)
- KIF1B (kinesin family member 1B)
- PARP14 (poly(ADP-ribose) polymerase family member 14)
- CKAP5 (cytoskeleton associated protein 5)
- UBC (ubiquitin C)
- WLS (Wnt ligand secretion mediator)
- DST (dystonin)
- XRCC5 (X-ray repair cross complementing 5)
- ASPM (assembly factor for spindle microtubules)
- CEP112 (centrosomal protein 112)
- MAML3 (mastermind like transcriptional coactivator 3)
- MAP3K14 (mitogen-activated protein kinase kinase kinase 14)
- PCM1 (pericentriolar material 1)
- ZNFX1 (zinc finger NFX1-type containing 1)
- IFI6 (interferon alpha inducible protein 6)
- CSNK1A1 (casein kinase 1 alpha 1)
- ADAR (adenosine deaminase RNA specific)
- SPTAN1 (spectrin alpha, non-erythrocytic 1)
- ANKRD36 (ankyrin repeat domain 36)
- XRCC6 (X-ray repair cross complementing 6)
- MX1 (MX dynamin like GTPase 1)
- H1-3 (H1.3 linker histone, cluster member)
- AOPEP (aminopeptidase O (putative))
- DDX60L (DExD/H-box 60 like)
- SCLT1 (sodium channel and clathrin linker 1)
- FUS (FUS DNA/RNA binding protein)
- ENAH (ENAH actin regulator)

Decreased expression (100):
RBPJ, SCD, GBE1, RPLP1, ERO1A, ZFP36L1, PABPC1, RPL34, PTMA, RPS19, RPS21, RPS8, RAP1B, RPL35A, SLF1, RPS13, HSPA5, RPL23, HMGA1, RPS5, ATP9A, P4HB, RPS11, RPS6, ALDH7A1,
LDHA, TAF1D, RPLP0, HSPD1, WDR45B, RPS24, KDM3A, ATRN, ARID2, VIM, TMSB10, EFNA5, NUP58, RPL31, DNAJC1, RPL32, PIAS2, USP37, RAB1A, RPS28, RPS29, TRIO, FOXO3, RNF130, RPS23,
LPIN2, RPS16, NGLY1, SLC2A3, ARID4B, RPL12, PFKFB4, TNPO1, RPL17-C18orf32, RPS4X, RPL28, PIK3C2A, RPS14, KDM5B, DDX17, JARID2, RPS25, SOX2, HILPDA, RPL7A, NPAS3, S100A9, RNF145, RPS3, RPL11,
OLA1, PGAP1, MYL12B, UBE4B, CDC73, PRKRIP1, GNAS, PAN3, RPL7, RPL26, TTC19, NAMPT, TFDP2, ASCC3, CTNNA2, SETD5, MED13L, PDK3, SREBF2, EEF1G, TENT4A, TENM2, XPO1, UBE2K, ZNF638
